Organism: Mus musculus
Source: Enrichr library TF Perturbations Followed by Expression
Set type: genes differentially expressed after knockdown, knockout, mutation or overexpression of the named gene
Resource: http://www.ncbi.nlm.nih.gov/geo/

Up-regulated or higher (327):
Hspa9, Nsf, Cox6b1, Bop1, Cct3, Pdap1, Plod3, Pebp1, Psmb5, Ms4a3, Rnf149, Ppm1g, Snx17, Tbcd, Mrps14, Aco2, Tyrobp, Cycs, Galk1, Uqcrfs1, Ndufb6, Xbp1, Tgfbi, Psmd12, Atp5f1b,
Ndufs2, Cd48, Tpi1, Glud1, Psma2, Cox5b, Psmb7, Alg5, Eef1d, Ahcy, Gcsh, Sdha, Lgals1, Mesd, Qdpr, Hint1, Ndufv2, Uqcrb, Ndufa9, Rps27l, Larp1, Clta, Hdc, Mrpl47, Copz1,
Pa2g4, Cpa3, Aprt, Gusb, Copa, Kars1, Plac8, Cop1, Rpl8, Arhgdib, Haus1, Gapdh, Esd, Tars1, Fut8, Atp5po, Gars1, Cyc1, Drg1, Ddx39a, Hp, Pdcd6, Mybbp1a, Ppa1, Ifitm1,
Ndufa8, Syce2, Ndufv1, Nucb1, Ptma, Nup210, Napsa, Lactb, Hspa5, Tuba1a, Mdh2, Dnajc10, Tmem147, Nhp2, Rbm3, Uqcrc1, Asf1b, Clptm1l, Tpm4, Aldh9a1, Rpn1, Ddb1, Rpl6, Psmb6, Adh5,
Prpf19, Lyar, Nop56, Prdx1, Cdk2ap1, Aifm1, Fkbp2, Clns1a, Nfs1, C1qbp, Eif4a3, Timm23, Atad3a, Rpn2, Phgdh, H2bc13, Uqcrc2, Vdac2, Ube2l3, Psmd1, Psmd13, Kpna2, Nars1, Psmb4, M6pr,
Eif5a, Atp6v0d1, Psma3, Igsf8, Nme1, Hadhb, Prtn3, Emb, Ctss, Micos10, Bag1, Mpo, Iscu, Rwdd1, Uck2, Yars1, Ppp2r1b, Psmc2, Dbi, Muc13, Gar1, Mogs, Polr2l, Mrpl13, Timm10,
Npc2, Ssr1, Ccz1, Cox5a, Parl, Dnajc8, Mmp8, Rpl4, Clec7a, Uba52, Cetn3, Slc25a3, Ctsd, Slc25a5, Idh3g, Eif3g, Eif4g1, Eif6, Ppp1ca, Tjp1, Psat1, Atp5mc3, Aarsd1, Hsd17b11, Trim28,
Mcm5, Ap3s1, Cdk1, Lamp1, Anp32e, Pdia6, Cdc123, Atp5pf, Nsun2, Ilk, Cox7a2, Trap1, Ndufb3, CSF2RBP1, Igfbp4, Cse1l, Ffar2, Ctsg, Cst7, Pgd, Ppia, Pgk1, Atp5f1a, Calr, Ybx1,
Ccna2, Pcca, Dcaf13, Vcp, Got2, Glod4, Gnl3, Csf1r, Sell, Pgam1, Ahsa1, Psmd2, Cct2, Flot2, Cox4i1, Pigq, Hsp90aa1, Cct5, Xpot, Hdgf, Suclg1, Slc3a2, Ruvbl1, Pkm, Tuba4a,
Eif3b, Ybx3, Ddx1, Cct7, Lonp1, Tkt, Psma5, Rrp15, Gpx1, Fen1, Snrpe, Naa20, Sdhb, Pfkl, Flnb, Med8, Hexa, Tipin, Park7, Lrrc59, Dstn, Nme2, Lbp, Klhl5, Mapkapk2,
Atp5pd, Idh2, Hspd1, Psmc3, Manf, Psmd14, H2az1, Aamp, Timm50, Rars1, Hat1, Ndufb8, Mrpl58, F2r, Prps1, Selp, Paics, Gart, Lap3, Cox6c, Anxa5, Snrpd2, P4hb, Psma4, Akr1a1,
Hsp90ab1, Spcs2, Cacybp, Rnf10, Atp6v1b2, Rexo2, Scarb2, F13a1, Rrs1, Tmed9, Aars1, Ctsz, Fbl, Trip13, Samm50, Tspo, Atp5f1c, Hspe1, Ndufa12, Grn, Phb1, Srp68, Ugt1a10, Itm2c, Chchd4,
Hmgn1, Polr2m, Slc25a4, Rad23b, Psmb8, Cdk4, Vim, Mif, Pfdn6, Ywhae, Xpnpep1, Nup37, Clp1, Anapc5, Bcap29, Ipo7, Tdg, Ndufs6, Ldha, Etfb, Atp1b3, Apex1, Rpa1, Uchl5, Anxa3,
Lig1, Nudc

Down-regulated or lower (198):
Wnk1, Zmynd8, Gimap6, Dnajb4, Zzz3, Slc2a3, Bex1, Tpt1, Nr2f6, Ier2, Atad2b, Gnai3, Ltf, Dennd5a, Rpl15, Gprasp1, Rps28, Eif1, Pde4b, Gkap1, Mpeg1, Luc7l3, Smim14, Hemgn, Nbr1,
Shisa5, Rps3, Ddx5, Srgn, Pisd, Kat6a, Rbm7, Rpl39, Slc38a2, Rpl9, Pnrc1, Gpbp1, Gdi2, Zeb1, Ccnl1, Zfp36, Rcsd1, Crot, Ppp1r15a, Ccng2, NR1I4, Rgs18, Paip2, Atp11b, Adgrg3,
Arid2, Plk2, Rpl37a, Itm2b, Rpl13a, Rps4x, Fam13b, Zfand5, Flt3, Ermap, Tspan32, Ddx4, Trim33, Mast3, Dnajb1, Rpl5, Tfam, Satb1, Pcna, Abhd4, Kit, Rsad2, Clk1, Dntt, Birc2,
Pnpla8, Picalm, Zc3h11a, Rbm43, Dapp1, Ubc, Dennd4c, Eef1g, Serinc3, Saraf, Pabpc1, Calm2, Fos, Cggbp1, Xpo7, Adnp, Actb, Foxj3, Camp, Ripor2, Hhex, Adgrl4, Rps27a, Dusp2, Nr4a1,
Lmo2, Rpl3, Epc1, Xist, Rmnd5a, Ddx17, Tsc22d1, Itih5, Gdi1, S100a9, Cd24a, Ddx50, Rack1, Nr1i3, Oxr1, Neat1, Evi2b, Sesn1, Nedd4, Ccl3, Rpl21, Elf1, Ppm1b, Tut7, Rbbp7,
Retreg1, Marchf6, Stmn1, Sla, Mki67, Dnajb9, Rpl23, Cytip, Cd93, Tnfaip8, Jun, S100pbp, Eif4g2, Parp14, Snhg8, Hoxa9, Rgs1, Jmjd1c, Srsf5, Tuba1b, Prim1, Etnk1, Ptprc, Ddit4, Rgs2,
Dock2, Ero1a, H3f3b, Gbp7, Rpl26, Cox7a2l, Rplp0, Hspa8, Hsph1, Pink1, Ldhb, Zfp36l2, Gltp, Egr1, Eif4a2, Gabarapl1, Gas5, Rhob, Ppil4, Mfng, Tspan13, Acadm, Dnaja1, Xrcc6, S100a8,
Ifih1, Stk17b, Mcm6, Rps19, Rps13, Crlf3, Mycbp2, Mcl1, Upf3b, Ifi44, B2m, Jak1, Btg1, Chordc1, Arhgef18, H2ac25, Ramp1, Kctd12, Rps14, Ankrd13a, Mylip, Tceal9, Eef1a1

Set: GFI1 KO MOUSE GSE20282 CREEDSID GENE 174
Study: GSE20282
